ACSL5
Homo sapiens, CM4AI KOLF21J CRISPRi Gene Perturbation Atlas, Harmonizome

Up-regulated genes (179):
DERPC, AZGP1, LCN1, TBC1D14, TTC36, TLR8, MAP1LC3C, ODAD1, PVRIG, LRRC42, ZNF26, IRAK1, CNTNAP3C, HERPUD2, GLA, GDF10, CFI, PRSS54, H2AC14, DIRAS2, ZNF575, CPZ, AQP7, NIPAL4, CST11,
OR2A5, DCN, SERPINA10, ZNF33B, HTR1B, SLC38A3, SCML2, ZAR1L, FOXD1, BIRC7, NXPE1, DBX2, CELA3B, SOCS4, PTH, APOB, GMFG, HS6ST1, TMEM74B, ATOSA, TRPM5, DNAJC22, LYZL4, DEFB131B, IRAG2,
RAB7B, GPX5, DGAT2L6, H2BK1, FPR3, TMEM82, NUTM2B, C6orf89, CYP2A13, SAMD7, FAM193B, C15orf62, BTNL2, C1QTNF9B, GOLGA8T, AADACL4, DYTN, LRRC74A, HK3, HOXC13, RASAL3, CARMIL3, ITGAD, NEUROD2, MYO1G,
MED16, GPR135, GLYATL3, ACER1, RGS9BP, STAT4, DNAJC5B, PLAAT5, BTC, ABRA, SPDYC, SPMIP9, VSTM1, DLX4, PDZD9, LAMP3, DNAI2, IL25, STX11, CENPP, NOG, PLCXD3, C1QL2, MINAR2, SLC34A2,
DYDC1, PFN1, PTH2, B3GNT6, AP1M2, SYTL5, TLR7, PNLIPRP3, LANCL3, OR2A12, SUPT20HL2, LY6G6C, SLC17A2, HEMGN, MAEL, OR2A2, NIM1K, B3GNT8, GOLGA8K, PRH2, OR13G1, TRO, CEACAM6, P2RY6, HOPX,
CCDC83, SDSL, SMYD2, ADGRG7, C6orf58, LST1, OR10G3, CPSF4L, NYX, TEX101, CCN3, TEX52, TNFSF10, NT5C1A, CTRC, MAGEB3, PHACTR3, ZNF208, OR3A1, NHLRC1, AHSG, NLRP14, TTC6, GALNTL5, PFKFB1,
H4C15, CCDC195, PRB4, EEF1G, ONECUT3, GABRD, GALNT15, AIRE, EMP1, STING1, SELE, OR1R1, PCP4, DIRAS3, CCNI2, OR5H1, HCRTR2, FAM3D, MGST1, AQP7B, TAFAZZIN, FZD1, TMIGD3, SERPINB3, PLGLB1,
SMAD6, FFAR4, PATE4, ZBED6
